# Coxiella burnetii_human_monocyte-derived dendritic cells_GSE49016_microbe:289

Organism: Homo sapiens
Source: Enrichr library Microbe Perturbations from GEO
Set type: genes differentially expressed after infection
Resource: http://www.ncbi.nlm.nih.gov/geo/

Up-regulated or higher (457):
AREG, CYRIA, SERPINB9, JAG1, PPA1, REL, TNFSF9, GEM, FNDC4, CFAP58-DT, MGC12916, EHD1, EREG, CXCL11, GNA13, NEMP1, TNFAIP6, STAT4, DRC1, LIF, AR, CCL20, ACSL1, ANKLE1, TRIP10,
IGSF21, SSTR2, CXCL3, CDKN2B, DDX60L, ACSL4, PMAIP1, PLOD2, WNT5A, GNG2, FILIP1L, CCL5, MN1, TNFSF15, LOC285957, GCH1, TPBG, SLC13A3, LINC00158, LRTM2, CDC42EP2, MCTP1, PBX4, GXYLT2, MIR155HG,
CCL3L3, DSG2, ANO5, MMP1, SERP2, IRF1, ICAM1, SGPP2, NR4A2, CYP3A5, MT2A, ARL4A, HCAR3, GBP1, MET, NKX3-1, NUDT9P1, TNF, OSM, BCL2A1, ACTN2, FERMT2, MARCKSL1, FCAMR, GALNT3,
AICDA, GPR84, UNC13A, RHCG, LINC00477, GRAMD1A, UVRAG-DT, SLC2A6, RHD, ALPL, PDGFRL, EDN1, ZC3H12C, TMEFF1, HECW2, ANKRD1, BDKRB1, IDO2, JPH1, FPR1, C2CD4B, ETS2, RHOH, RSPO3, CXCL2,
RASSF5, IL7R, SERPINB2, NBN, PTGS2, AEBP1, PLK3, IL18R1, TSPAN18, ADORA2A, DUSP1, FOXA1, CHST2, L1CAM, LDLRAD3, CXCL1, DUSP10, CRACD, SLC9B2, STAR, FSCN1, CXCL14, ALDH8A1, HBEGF, KREMEN1,
CCL1, PRDM1, GPR132, ITGB8, TNC, PERP, NEU4, SAT1, BIRC3, GBP5, PLCB4, CFAP161, DUSP4, SPATA8-AS1, GRAMD2B, LOC653581, TSLP, APCDD1L, SERPINE2, FPR2, SNAI1, FOSB, TRGV7, LITAF, GPRC5A,
TFPI2, NFKB1, PLK2, NNMT, RASGRP1, NEDD4, RASL11A, HIVEP2, HHLA2, CD70, PLD1, PVR, GJA8, SERPIND1, F3, CCM2L, LAMP3, B4GALT1, CYP7B1, ITGA1, INSL4, EMP2, IL15RA, CYP4F12, STK26,
SOCS3, PANX1, TREM1, POU2F2, PTGER4, CLEC4E, AP1S3, KCNS3, IL36G, CHST6, LRRC32, NOCT, LSMEM1, GABRR2, PLS3, CLCF1, RNF144B, SLC16A10, CCL4, IRAK2, CNKSR3, SLC8A3, CCR7, CSRP2, CCL14,
IFNL3, ABCA9, LOC100126784, ZBTB10, VEGFA, PSD3, IL12A, AFAP1, RGS2, SLCO5A1, AMPD3, CATSPERB, TMEM47, IL15, PPP4R1L, MAMLD1, RGS1, TNFAIP3, SIAH2, TLCD3A, SESTD1, RRAD, CGN, PTX3, C1orf21,
IL19, SPRY1, CXCL6, NEDD9, CHRM3, IL12B, LOC645321, OCLM, TSC22D1, LOC100505474, IFNB1, RGS9, GCKR, RTL3, ADGRD1, LOC100133091, SRSF12, GUCY1A1, SHROOM3, HEATR9, CP, ARID5B, CXCL9, MAP3K8, CD274,
DIRAS2, C12orf75, C1QL2, N4BP3, SERPINB4, PKIA, FGFBP1, CEMIP, ZBTB32, RPGRIP1, IRF6, CYP3A7, MATN2, SYNM, CD69, FAM27E5, TNFRSF18, TM4SF1, WTAP, STX1A, LINC01588, TANC1, GNAI1, HAS1, BAIAP2L1,
STAP1, SLC39A8, OLFM2, LOC100506098, DUSP5, IL10, SPAG1, SLC25A37, IFNA4, PPP1R17, BMP2, FCAR, BRMS1L, MAGI2-AS3, DYRK3, GNG4, MYO1G, MCOLN2, GPR157, CLEC5A, BTG1, RIPOR2, TNFRSF9, FRMD7, RGS16,
HEY1, NKX6-2, PLEKHM3, CXCL8, RCAN1, IFNL1, LPAR4, VEGFC, CXCL5, TRAF1, ENTHD1, C11orf96, DGAT2, PGAP1, THBS1, AMIGO2, SLC52A3, BDKRB2, HDX, EBI3, RRAS2, ALKAL2, USP12, ADRA1B, SLC39A14,
BAMBI, ZC3H12A, SNAP25, ADGRE1, IDO1, IL2RA, PNRC1, ADA, NEURL2, SLC1A2, ATP2B1, TNFRSF6B, IER3, PALM2AKAP2, PCDH9, OLR1, ABTB2, TNFRSF4, BMP6, LAD1, SOD2, PLEKHG1, NAMPT, ARL5B, GUCY1B1,
MMP7, ANKRD22, TTYH2, RBPMS2, RIPK2, CSPG4, CASC15, CHP2, KDM6B, IL1B, ACKR3, CSF3, GFPT2, ELOVL7, CXCL10, KANK1, P4HA1, SYNE3, LINC01619, PSTPIP2, NPTX2, SAMD14, CYTH3, FZD4, CCN2,
TNIP3, KRT77, SLCO4A1, CCDC140, INHBA, CAPSL, OTUD1, TAMALIN, TCF7L1, PLSCR4, DISP3, STAP2, IL32, TMEM88, E2F7, APOL3, DPYSL3, PMEPA1, IFNL2, TARP, LOC730101, NFKBIZ, ITGA6, EPHA8, PLAT,
PI4K2B, RND3, JAM2, LINC01093, MYO10, IL1A, CD38, PPP1R15B, SLC2A4, IL18, GCNT4, TACR1, SLED1, FAM124A, AMZ1, NR4A3, SLAMF1, DDX3Y, ADAD2, OSR2, HCAR2, IL6, KCNA3, STX11, CCL19,
HIP1R, CLDN1, TRAF3IP2, GPC3, EBF1, COX6A1, SNHG15, LOC440934, SERPINB3, NFKB2, PLAUR, IL23A, HIVEP1, P2RX7, FAM194C, CTNND2, MMP3, CD80, SORBS1, GRAMD1B, C1QTNF1, ETV3L, GJB2, CSF2, ADORA2A-AS1,
NOSTRIN, TMCC2, CYP27B1, CRISPLD1, PDE4B, BCAT1, SCN1B

Down-regulated or lower (143):
- PIP5KL1 (phosphatidylinositol-4-phosphate 5-kinase like 1)
- MT1JP (metallothionein 1J, pseudogene)
- GDPD4 (glycerophosphodiester phosphodiesterase domain containing 4)
- WNT5B (Wnt family member 5B)
- IRAG2 (inositol 1,4,5-triphosphate receptor associated 2)
- MAL (mal, T cell differentiation protein (MAL blood group))
- ICMT-DT (ICMT divergent transcript)
- SOWAHD (sosondowah ankyrin repeat domain family member D)
- MTCL1 (microtubule crosslinking factor 1)
- TRIM6 (tripartite motif containing 6)
- HS3ST1 (heparan sulfate-glucosamine 3-sulfotransferase 1)
- CEBPA (CCAAT enhancer binding protein alpha)
- SLC46A2 (solute carrier family 46 member 2)
- DOK2 (docking protein 2)
- RTN4R (reticulon 4 receptor)
- P2RY14 (purinergic receptor P2Y14)
- P2RY13 (purinergic receptor P2Y13)
- TNFRSF11A (TNF receptor superfamily member 11a)
- NCSTN (nicastrin)
- PSAT1 (phosphoserine aminotransferase 1)
- RAB11FIP4 (RAB11 family interacting protein 4)
- INPP5D (inositol polyphosphate-5-phosphatase D)
- TTC7A (tetratricopeptide repeat domain 7A)
- KCNE3 (potassium voltage-gated channel subfamily E regulatory subunit 3)
- YPEL4 (yippee like 4)
- TRIB2 (tribbles pseudokinase 2)
- CXCR2 (C-X-C motif chemokine receptor 2)
- FFAR4 (free fatty acid receptor 4)
- CALHM2 (calcium homeostasis modulator family member 2)
- PYDC1 (pyrin domain containing 1)
- KIF24 (kinesin family member 24)
- DCLRE1A (DNA cross-link repair 1A)
- SIGLEC12 (sialic acid binding Ig like lectin 12)
- TTC9C (tetratricopeptide repeat domain 9C)
- GPR78 (G protein-coupled receptor 78)
- P2RY8 (P2Y receptor family member 8)
- RAB31 (RAB31, member RAS oncogene family)
- MAP2K6 (mitogen-activated protein kinase kinase 6)
- FES (FES proto-oncogene, tyrosine kinase)
- TMEM121B (transmembrane protein 121B)
- TSGA10IP (testis specific 10 interacting protein)
- TMEM266 (transmembrane protein 266)
- SH3BP4 (SH3 domain binding protein 4)
- GCNT1 (glucosaminyl (N-acetyl) transferase 1)
- MSH2 (mutS homolog 2)
- RASAL1 (RAS protein activator like 1)
- RHPN1-AS1 (RHPN1 antisense RNA 1)
- CTTNBP2 (cortactin binding protein 2)
- CLEC4A (C-type lectin domain family 4 member A)
- LOC375196 (uncharacterized LOC375196)
- CRB2 (crumbs cell polarity complex component 2)
- COQ8A (coenzyme Q8A)
- ESPNL (espin like)
- AMIGO1 (adhesion molecule with Ig like domain 1)
- ANKRD20A9P (ankyrin repeat domain 20 family member A9, pseudogene)
- CD300A (CD300a molecule)
- CCR2 (C-C motif chemokine receptor 2)
- SLC35F3 (solute carrier family 35 member F3)
- DEF6 (DEF6 guanine nucleotide exchange factor)
- GLS2 (glutaminase 2)
- GIMAP1 (GTPase, IMAP family member 1)
- PLAU (plasminogen activator, urokinase)
- C14orf119 (chromosome 14 open reading frame 119)
- CKLF (chemokine like factor)
- SSX2IP (SSX family member 2 interacting protein)
- HSD3B1 (hydroxy-delta-5-steroid dehydrogenase, 3 beta- and steroid delta-isomerase 1)
- P3H4 (prolyl 3-hydroxylase family member 4 (inactive))
- LRRC25 (leucine rich repeat containing 25)
- SAPCD1 (suppressor APC domain containing 1)
- CEBPA-DT (CEBPA divergent transcript)
- RGS14 (regulator of G protein signaling 14)
- SLFN11 (schlafen family member 11)
- GMPR (guanosine monophosphate reductase)
- EEPD1 (endonuclease/exonuclease/phosphatase family domain containing 1)
- H1-0 (H1.0 linker histone)
- PIP4P2 (phosphatidylinositol-4,5-bisphosphate 4-phosphatase 2)
- MT1M (metallothionein 1M)
- MYZAP (myocardial zonula adherens protein)
- YWHAH-AS1 (YWHAH antisense RNA 1)
- LINC01114 (long intergenic non-protein coding RNA 1114)
- IER5L (immediate early response 5 like)
- KLF4 (KLF transcription factor 4)
- P2RY6 (pyrimidinergic receptor P2Y6)
- NUP37 (nucleoporin 37)
- PPM1M (protein phosphatase, Mg2+/Mn2+ dependent 1M)
- LOC100507103
- ABCG5 (ATP binding cassette subfamily G member 5)
- CAPN2 (calpain 2)
- ITPRIPL1 (ITPRIP like 1)
- MGAT4A (alpha-1,3-mannosyl-glycoprotein 4-beta-N-acetylglucosaminyltransferase A)
- NDUFS3 (NADH:ubiquinone oxidoreductase core subunit S3)
- SUOX (sulfite oxidase)
- CIITA (class II major histocompatibility complex transactivator)
- ASNS (asparagine synthetase (glutamine-hydrolyzing))
- MAF (MAF bZIP transcription factor)
- SLC25A39 (solute carrier family 25 member 39)
- MYORG (myogenesis regulating glycosidase)
- POTEG (POTE ankyrin domain family member G)
- SASH3 (SAM and SH3 domain containing 3)
- RRS1 (regulator of ribosome synthesis 1)
- FAM27E2 (family with sequence similarity 27 member E2)
- XYLT2 (xylosyltransferase 2)
- CD200R1 (CD200 receptor 1)
- FAM74A1 (family with sequence similarity 74 member A1)
- FOXQ1 (forkhead box Q1)
- ITPKB (inositol-trisphosphate 3-kinase B)
- LINC01127 (long independently transcribed non-coding RNA 1127)
- DOCK9 (dedicator of cytokinesis 9)
- FBXO41 (F-box protein 41)
- CD1D (CD1d molecule)
- HDHD5 (haloacid dehalogenase like hydrolase domain containing 5)
- NSDHL (NAD(P) dependent 3-beta-hydroxysteroid dehydrogenase NSDHL)
- BLNK (B cell linker)
- ARHGAP39 (Rho GTPase activating protein 39)
- POLD1 (DNA polymerase delta 1, catalytic subunit)
- RPS6KA5 (ribosomal protein S6 kinase A5)
- FBXO16 (F-box protein 16)
- FYCO1 (FYVE and coiled-coil domain autophagy adaptor 1)
- PLEKHA6 (pleckstrin homology domain containing A6)
- TRERF1 (transcriptional regulating factor 1)
- FLI1 (Fli-1 proto-oncogene, ETS transcription factor)
- NFE2 (nuclear factor, erythroid 2)
- CASP12 (caspase 12 (gene/pseudogene))
- HSH2D (hematopoietic SH2 domain containing)
- FAM124B (family with sequence similarity 124 member B)
- SLC1A5 (solute carrier family 1 member 5)
- SPAG8 (sperm associated antigen 8)
- CAMKK1 (calcium/calmodulin dependent protein kinase kinase 1)
- ASH2L (ASH2 like, histone lysine methyltransferase complex subunit)
- ZNF212 (zinc finger protein 212)
- RIMBP3 (RIMS binding protein 3)
- ABHD12 (abhydrolase domain containing 12, lysophospholipase)
- CX3CR1 (C-X3-C motif chemokine receptor 1)
- FAM90A1 (family with sequence similarity 90 member A1)
- DOCK1 (dedicator of cytokinesis 1)
- LOC101928303
- CXCR2P1 (C-X-C motif chemokine receptor 2 pseudogene 1)
- FANCG (FA complementation group G)
- FRMD4A (FERM domain containing 4A)
- FAM27E3 (family with sequence similarity 27 member E3)
- C11orf21 (chromosome 11 open reading frame 21)
- FCRL1 (Fc receptor like 1)
- NCAPH (non-SMC condensin I complex subunit H)

Study: GSE49016
